# Perturb_9289_OE_KRAS_SRP172671

Organism: Homo sapiens
Source: Harmonizome dataset PerturbAtlas Signatures of Differentially Expressed Genes for Gene Perturbations
Set type: gene perturbation
Association: gene-gene perturbation associations by differential expression of gene A following perturbation of gene B
Measurement: gene expression by RNA-seq

OE perturbation targeting KRAS in Immortalized BJ-hTERT cells cell line (Study accession: SRP172671) (PerturbAtlas)

Increased expression (46):
PHRF1, ST3GAL6, GNGT2, HRAS, CDC42SE1, DHX8, BCAN, BRD7, C11orf68, VTI1B, SPC24, CCDC85B, PRR29, UQCC2, MALSU1, RMC1, DPF3, ACSBG1, TATDN1, ATXN2, PRPF40B, FGFR1, ARL10, ADA, DHX32,
FCHSD1, THRA, LOC122455342, LHFPL5, COL5A1, FNDC8, CEBPZOS, DNASE1, GLIPR1, STK17A, ASB14, CFLAR, CERT1, KLC1, CCDC18, ERCC4, FTSJ3, SLC15A3, MXD3, TSPAN31, NIT1

Decreased expression (100):
- POLR2B (RNA polymerase II subunit B)
- MOCS1 (molybdenum cofactor synthesis 1)
- PCSK7 (proprotein convertase subtilisin/kexin type 7)
- FSIP1 (fibrous sheath interacting protein 1)
- RBBP4 (RB binding protein 4, chromatin remodeling factor)
- SLC19A1 (solute carrier family 19 member 1)
- TCP1 (t-complex 1)
- ZFP36L2 (ZFP36 like 2 zinc finger CCCH-type)
- CALD1 (caldesmon 1)
- LDLRAD2 (low density lipoprotein receptor class A domain containing 2)
- SRFBP1 (serum response factor binding protein 1)
- RANGAP1 (Ran GTPase activating protein 1)
- CRYAB (crystallin alpha B)
- MBNL1 (muscleblind like splicing regulator 1)
- COL1A1 (collagen type I alpha 1 chain)
- GNA12 (G protein subunit alpha 12)
- ZC3H14 (zinc finger CCCH-type containing 14)
- FN1 (fibronectin 1)
- SSTR1 (somatostatin receptor 1)
- STK24 (serine/threonine kinase 24)
- SLC46A1 (solute carrier family 46 member 1)
- TMEM255B (transmembrane protein 255B)
- MAPK7 (mitogen-activated protein kinase 7)
- TBPL1 (TATA-box binding protein like 1)
- RTRAF (RNA transcription, translation and transport factor)
- FEM1B (fem-1 homolog B)
- AEBP1 (AE binding protein 1)
- FMN2 (formin 2)
- PHAF1 (phagophore assembly factor 1)
- COL1A2 (collagen type I alpha 2 chain)
- ZNF135 (zinc finger protein 135)
- CFAP44 (cilia and flagella associated protein 44)
- MESD (mesoderm development LRP chaperone)
- LMTK1 (lemur tail kinase 1)
- LMOD1 (leiomodin 1)
- NUDT6 (nudix hydrolase 6)
- BNIP3L (BCL2 interacting protein 3 like)
- USP47 (ubiquitin specific peptidase 47)
- PSMD1 (proteasome 26S subunit, non-ATPase 1)
- COL6A2 (collagen type VI alpha 2 chain)
- AFG3L2 (AFG3 like matrix AAA peptidase subunit 2)
- MTREX (Mtr4 exosome RNA helicase)
- TSPAN18 (tetraspanin 18)
- TSC2 (TSC complex subunit 2)
- PRSS23 (serine protease 23)
- CDH23 (cadherin related 23)
- NOC2L (NOC2 like nucleolar associated transcriptional repressor)
- COL6A1 (collagen type VI alpha 1 chain)
- LHX9 (LIM homeobox 9)
- MACROH2A1 (macroH2A.1 histone)
- THBS1 (thrombospondin 1)
- LMO7 (LIM domain 7)
- PAQR5 (progestin and adipoQ receptor family member 5)
- LOC100652824
- ACSS3 (acyl-CoA synthetase short chain family member 3)
- CERKL (CERK like autophagy regulator)
- CCNI (cyclin I)
- PDK2 (pyruvate dehydrogenase kinase 2)
- COL6A3 (collagen type VI alpha 3 chain)
- MMP24OS (MMP24 opposite strand)
- ACKR4 (atypical chemokine receptor 4)
- SAMD14 (sterile alpha motif domain containing 14)
- PCED1B (PC-esterase domain containing 1B)
- BBIP1 (BBSome interacting protein 1)
- HNRNPUL1 (heterogeneous nuclear ribonucleoprotein U like 1)
- ZNF497 (zinc finger protein 497)
- TREH (trehalase)
- TMEM80 (transmembrane protein 80)
- BAG2 (BAG cochaperone 2)
- MTERF4 (mitochondrial transcription termination factor 4)
- MTRFR (mitochondrial translation release factor in rescue)
- TXNRD2 (thioredoxin reductase 2)
- GJD3 (gap junction protein delta 3)
- TPM2 (tropomyosin 2)
- ZNF575 (zinc finger protein 575)
- MYL9 (myosin light chain 9)
- ITGA9 (integrin subunit alpha 9)
- FSTL1 (follistatin like 1)
- SLC9A3 (solute carrier family 9 member A3)
- CD37 (CD37 molecule)
- CCDC80 (coiled-coil domain containing 80)
- PPIP5K1 (diphosphoinositol pentakisphosphate kinase 1)
- KANK2 (KN motif and ankyrin repeat domains 2)
- CAPN12 (calpain 12)
- ALDH6A1 (aldehyde dehydrogenase 6 family member A1)
- NBEA (neurobeachin)
- SERINC4 (serine incorporator 4)
- NOPCHAP1 (NOP protein chaperone 1)
- SPARC (secreted protein acidic and cysteine rich)
- GTPBP1 (GTP binding protein 1)
- MTCL1 (microtubule crosslinking factor 1)
- STK25 (serine/threonine kinase 25)
- HDDC2 (HD domain containing 2)
- WDR33 (WD repeat domain 33)
- SLC2A4RG (SLC2A4 regulator)
- NDEL1 (nudE neurodevelopment protein 1 like 1)
- UCHL3 (ubiquitin C-terminal hydrolase L3)
- CENPV (centromere protein V)
- SLC8A1 (solute carrier family 8 member A1)
- NEMF (nuclear export mediator factor)
